CRCGN015_MCF10A_48H:P15
Homo sapiens, Harmonizome dataset Carcinogenome Chemical Perturbation Carcinogenicity Signatures

uracil mustard 11.27 um perturbation at 48 h in MCF10A (Carcinogenome)

Set type: small molecule perturbation
Association: gene-small molecule perturbation associations by differential expression of gene following small molecule perturbation
Measurement: gene expression by L1000 assay

Increased expression (6):
- CDPF1 (cysteine rich DPF motif domain containing 1)
- MSRA (methionine sulfoxide reductase A)
- ANO10 (anoctamin 10)
- IKBKB (inhibitor of nuclear factor kappa B kinase subunit beta)
- POLK (DNA polymerase kappa)
- FHL2 (four and a half LIM domains 2)

Decreased expression (9):
CDC20, PSMD10, S100A8, LSM6, RXYLT1, MAGEA12, USP1, PAXIP1, HMGB2
